# CPC007 PC3 24H-ncgc00183690-01-10.0

Organism: Homo sapiens
Source: Enrichr library LINCS L1000 Chem Pert
Set type: genes differentially expressed after treatment with a drug or compound
Resource: https://clue.io/

Up-regulated or higher (108):
AASS, ABCA4, ABCA5, ABCA6, ACSF2, ACTG1, ADAMTS7, ADCY2, ADH5, ADRA2B, AKT1, AMDHD2, AP2S1, APBB1, APEH, APOA1, APOE, ARHGAP28, ASAP2, ASCL3, ASMTL, ATP11A, ATP2B1, ATP5F1D, ATP6V1E1,
ATXN10, ATXN2L, C11orf71, C5, CA14, CACNG4, CACNG5, CARMIL1, CASQ1, CBLL1, CCDC59, CDC14A, CDKN2D, CENPS, CEP72, CLN8, CNPY2, CPD, CTBP2, DCAF11, ENDOU, ESD, EXT1, FAIM, FAM149B1,
FNDC11, GNAI3, GYS1, HSD17B11, HTR5A, INTS9, ISYNA1, ITPR1, JPT2, KAT7, KHDRBS3, KIF15, KIF5C, KIR2DS5, L1CAM, LAMA1, LAMA2, LIMCH1, MVB12B, NEU2, NFATC3, NOX4, NPEPL1, NPHP1, NPHP4,
PAX4, PIH1D1, PKLR, PLCE1, PLSCR2, PLXDC1, PLXNA1, PRCP, PRY, REEP4, RENBP, RPA1, RPL18, RREB1, S100A13, SERPINB13, SIRT3, SLC29A1, SLC30A10, SMNDC1, SNCA, SORBS3, SPPL2B, SQLE, TBC1D1,
TDRD3, TRAPPC3, UBE2C, UBQLN2, WASHC3, WNT7A, WSB2, ZC3H7B

Down-regulated or lower (92):
- ACAT1 (acetyl-CoA acetyltransferase 1)
- ADAM3A (ADAM metallopeptidase domain 3A (pseudogene))
- AJAP1 (adherens junctions associated protein 1)
- ANKRD36BP2 (ankyrin repeat domain 36B pseudogene 2)
- ANXA11 (annexin A11)
- ARMH3 (armadillo like helical domain containing 3)
- ARNT (aryl hydrocarbon receptor nuclear translocator)
- ARSJ (arylsulfatase family member J)
- ASAP3 (ArfGAP with SH3 domain, ankyrin repeat and PH domain 3)
- ASB1 (ankyrin repeat and SOCS box containing 1)
- ATG4B (autophagy related 4B cysteine peptidase)
- ATN1 (atrophin 1)
- ATP5MJ (ATP synthase membrane subunit j)
- ATP6V1D (ATPase H+ transporting V1 subunit D)
- BABAM2 (BRISC and BRCA1 A complex member 2)
- BACE2 (beta-secretase 2)
- BCLAF1 (BCL2 associated transcription factor 1)
- BMP2K (BMP2 inducible kinase)
- BMP7 (bone morphogenetic protein 7)
- BRD4 (bromodomain containing 4)
- BTF3 (basic transcription factor 3)
- BTN3A1 (butyrophilin subfamily 3 member A1)
- C22orf31 (chromosome 22 open reading frame 31)
- CD24 (CD24 molecule)
- CD320 (CD320 molecule)
- CD84 (CD84 molecule)
- CD86 (CD86 molecule)
- CDC6 (cell division cycle 6)
- CFLAR (CASP8 and FADD like apoptosis regulator)
- CHIC2 (cysteine rich hydrophobic domain 2)
- CIB2 (calcium and integrin binding family member 2)
- CNIH1 (cornichon family member 1)
- CNN3 (calponin 3)
- COASY (Coenzyme A synthase)
- COPB2 (coat protein complex I subunit beta 2)
- CPSF1 (cleavage and polyadenylation specific factor 1)
- CRYZL1 (crystallin zeta like 1)
- CUX2 (cut like homeobox 2)
- DDX19A (DEAD-box helicase 19A)
- DHRS2 (dehydrogenase/reductase 2)
- DICER1 (dicer 1, ribonuclease III)
- DNAH17 (dynein axonemal heavy chain 17)
- DOCK6 (dedicator of cytokinesis 6)
- DPP6 (dipeptidyl peptidase like 6)
- DYNLL1 (dynein light chain LC8-type 1)
- EED (embryonic ectoderm development)
- EIF2B2 (eukaryotic translation initiation factor 2B subunit beta)
- EML3 (EMAP like 3)
- EPRS1 (glutamyl-prolyl-tRNA synthetase 1)
- EPX (eosinophil peroxidase)
- FAM120A (family with sequence similarity 120 member A)
- FAR2 (fatty acyl-CoA reductase 2)
- FOXA2 (forkhead box A2)
- GABRQ (gamma-aminobutyric acid type A receptor subunit theta)
- GAR1 (GAR1 ribonucleoprotein)
- GART (phosphoribosylglycinamide formyltransferase, phosphoribosylglycinamide synthetase, phosphoribosylaminoimidazole synthetase)
- GFER (growth factor, augmenter of liver regeneration)
- GFI1B (growth factor independent 1B transcriptional repressor)
- GRK3 (G protein-coupled receptor kinase 3)
- GTF3C2 (general transcription factor IIIC subunit 2)
- HAMP (hepcidin antimicrobial peptide)
- HELZ (helicase with zinc finger)
- HMBS (hydroxymethylbilane synthase)
- HMGCR (3-hydroxy-3-methylglutaryl-CoA reductase)
- HNRNPH2 (heterogeneous nuclear ribonucleoprotein H2)
- HROB (homologous recombination factor with OB-fold)
- HSPH1 (heat shock protein family H (Hsp110) member 1)
- IGHM (immunoglobulin heavy constant mu)
- INPP1 (inositol polyphosphate-1-phosphatase)
- LINC00652 (long independently transcribed non-coding RNA 652)
- LMX1B (LIM homeobox transcription factor 1 beta)
- LSR (lipolysis stimulated lipoprotein receptor)
- MAPKAPK2 (MAPK activated protein kinase 2)
- NRAS (NRAS proto-oncogene, GTPase)
- NRCAM (neuronal cell adhesion molecule)
- NUP133 (nucleoporin 133)
- OXCT1 (3-oxoacid CoA-transferase 1)
- PHGDH (phosphoglycerate dehydrogenase)
- PIN1 (peptidylprolyl cis/trans isomerase, NIMA-interacting 1)
- PSME2 (proteasome activator subunit 2)
- RAB4A (RAB4A, member RAS oncogene family)
- RAI14 (retinoic acid induced 14)
- RFC2 (replication factor C subunit 2)
- SCP2 (sterol carrier protein 2)
- STAT5B (signal transducer and activator of transcription 5B)
- TIMM17B (translocase of inner mitochondrial membrane 17B)
- TMCO1 (transmembrane and coiled-coil domains 1)
- TMEM242 (transmembrane protein 242)
- TPD52L2 (TPD52 like 2)
- TRIB1 (tribbles pseudokinase 1)
- ZNF586 (zinc finger protein 586)
- ZNF862 (zinc finger protein 862)
